Silenced gene: PODXL
Species: Homo sapiens
Database: CM4AI KOLF21J CRISPRi Gene Perturbation Atlas, Harmonizome

Up-regulated genes (213):
ABLIM1, ADAM20, AKAIN1, AKNAD1, ANXA1, APOL3, ARCN1, ARHGAP20, ARHGEF19, ARID5B, ARL14EPL, ARMC3, ARR3, ASGR2, ASPA, ASTN1, AZIN1, BRINP1, BST1, C19orf67, C19orf84, C1orf87, C21orf140, CARD9, CARNS1,
CCDC152, CCL5, CCNA2, CD34, CD69, CDCP2, CEACAM21, CHAT, CIMAP1C, CMTM5, CNPY4, COG5, COPZ2, COX7B2, CPA3, CSAG1, CSF1R, CSNK2A3, CST1, CSTA, CTXN2, CX3CL1, CXCR4, DDN, DIRAS2,
DLX2, DNAJC16, DSG1, EFS, ELANE, FAM171B, FBN1, FBXO31, FGD2, FGF16, FKBP10, FLVCR2, FMR1NB, FNDC9, GABRD, GCNT3, GIPR, GLUD2, GMNC, GNA15, GOLGA8M, GOLGA8S, GPR12, GPR149, GPR55,
GPX5, GTF3C2, HBM, HJURP, HOPX, HPX, HRCT1, IGFL2, IL18R1, IL5, INSM1, ISL1, KCNJ15, KCNK4, KHDC3L, KIF1A, KL, KLHL10, KLHL6, KLLN, KPTN, L3MBTL1, LBHD1, LGSN, LIMD2,
LMX1A, LOC107986837, LRRC56, LTB, LTF, LY6G6C, MACROD2, MAGEA12, MAMLD1, MBD1, MEI4, METTL2A, MOGAT1, MROH2B, MS4A3, MTREX, MTX3, MUC22, MYADML2, MYF6, NEU4, NEUROD2, NFAM1, NHLRC1, NPAS3,
NR2F2, NTRK2, NYX, OOSP3, OPALIN, OR14A16, OR14J1, OR4D10, OR52A5, OR6J1, OR9Q1, P2RX3, P2RY4, PFDN1, PGBDF, PIGW, PIWIL3, PLEKHJ1, PLPP3, POLR1G, PON1, PRAP1, PRICKLE4, PROP1, PRR20G,
PSAPL1, RABL6, RBBP8NL, RECK, RERGL, RGS11, RNF139, RNF39, RPA1, RUFY2, SAMD15, SCFD2, SCRT1, SECISBP2, SEMA6D, SERPINB4, SERPINE1, SFTA2, SIGLEC7, SLC15A5, SLC17A3, SLC25A41, SLC5A1, SLC6A18, SMCO3,
SMIM31, SOWAHC, SPAG8, SPINK9, SPPL3, SRD5A3, SRRM1, STX8, SUPT16H, SWI5, TAS1R1, TAS2R13, TCF3, TERB1, TM4SF20, TMEM126A, TMEM198, TMEM229A, TPH1, TPM4, TPMT, TSGA13, TSHZ1, TTC16, TTC22,
TUBB8B, TULP2, UNC13C, UPK3A, UTS2, VMO1, WDR31, WFDC8, WNT7B, YIPF7, ZFX, ZG16, ZNF765
